Gene list: breast cancer DOID-1612 human GSE14943 sample 504
Species: Homo sapiens
Database: Enrichr library Disease Perturbations from GEO
Study: GSE14943
Set type: genes differentially expressed in disease samples or models against controls
Resource: http://www.ncbi.nlm.nih.gov/geo/

Up-regulated or higher (403):
DTWD1, CDC123, ASAP2, MAD2L1, HTATIP2, ARHGAP12, TSG101, CHD1, TNFAIP3, ITPRID2, HACD1, CCNH, PLAAT1, CCDC59, NAV2, SP3, LIMA1, ANXA1, POLE2, NDUFB1, CLNS1A, THAP9-AS1, MRPL19, GTF2E2, MYBL1,
RAD51AP1, TXNDC9, FOSL1, CGRRF1, WASHC3, CHIC2, DNAJC24, SDCBP, PSMD6, C11orf58, ELOC, SPCS3, UEVLD, RSL24D1, CEBPZ, HAT1, SNRPB2, LYRM4, ADAM9, GGH, TRIM44, IL32, CDKN3, DCP2, CTR9,
CCNC, DOCK4, SPAG16, CETN3, NDUFB3, UBE2E1, ITGB3BP, ENY2, PUM3, ANXA3, CBX1, ZNF22, RIGI, ZBED5, EI24, LCP1, PDCD10, TPRKB, ANAPC10, ZPR1, CLK1, CCNG1, MED7, SSB, LY96,
RRAS2, FABP5, ADGRE1, IFT25, NDUFS3, AKIP1, CHMP5, IGFBP6, ITM2A, EIF1AX, UQCRB, PSMG2, TRIM6-TRIM34, RBM7, PLBD1, COMMD10, YES1, TNFSF15, TIMM10, TRMT11, CHUK, MTERF3, DCPH1, PKIA, NFE2L2,
THYN1, OPTN, SHLD2, DPAGT1, RPS27L, LYSET, TMEM38B, PTS, TVP23B, BIRC2, PPP2R3C, ZC3H15, ST6GALNAC5, PSMA3, GTPBP8, EMC2, ATP5MG, PTPN2, TIMM8B, ZNG1F, EMG1, SLC7A11, AIMP1, RHOG, MCTS1,
RPP25, NQO2, SUCLA2, PRPF18, PSMA4, SPA17, GCFC2, HDAC9, CXCL8, GTF2H2C, DPM1, GMFB, TOM1L1, SCFD1, C1GALT1C1, RNF138, LRCH3, MTPAP, ILK, PLAC1, PIK3C2A, MTCH2, IFT46, CEP15, DNTTIP2,
GCA, TSPAN7, COPS5, RWDD3, LYPLA1, MRPL17, TCEAL4, STC1, PHYH, VAMP7, DENND5A, RPF1, PMAIP1, ACTR6, DSP, ELP4, MMP1, TMEM45A, PIGF, UBA3, LAMTOR3, PRMT3, COPS4, WDR43, CHMP4A,
NPIPB5, GGCT, MPI, PRSS3, TMEM126B, BTBD1, ORC4, DYNLT3, NDUFV2, BST2, ARL5A, RPL36AL, EAPP, RGS20, TUBB6, LMO2, TAF1D, RPL39L, POMP, ACAD8, IFT57, SEC62, SPANXB1, FNBP1L, SPC25,
RCN1, MIS12, SPANXC, MRPS17, RPS25, GMFG, VRK1, RPP40, KRR1, NUP160, PIR, HDAC2, GNG10, KIN, BMI1, TRAPPC4, GTF2H5, THOC7, HMBS, RIDA, UBE2V2, PTX3, NUP58, TRIM16, TMEM106B,
RPL26L1, MIS18A, REXO2, CAPZA2, HOMER1, MRPS28, CHORDC1, VCPKMT, KYNU, ALG6, THAP12, SNX2, MRPL23, HSPA14, PHF11, RCN2, CBX3, PTRH2, EEF1E1, GMNN, TCEA1, DDX10, FBXO3, SLIRP, TAF10,
NFU1, UPF2, LXN, NEDD4, TAF9, WASF3, CUTC, RTRAF, PDHX, TMEM41B, HIBCH, WDR73, PIGK, TASOR, CLGN, TMEM14B, OSTM1, IL18, TFPI, AP4S1, PAK1IP1, USP16, CCDC90B, COX7B, CHEK1,
MNAT1, TBCA, LSM1, MRPS31, PKIG, LSM3, NUCB2, NMI, CETN2, CEP57, AOX1, SMCHD1, TIGAR, ACAT1, GADD45A, MRPL15, SLC35A1, MRPL42, CXCL2, NFKBIA, CXCL1, SRP19, ZBTB11, TEX30, C11ORF48,
ANKMY2, FDX1, TERF1, SPDL1, TMEM258, CST1, KLRC1, FPGT, OARD1, CENPU, THOC1, HNRNPH2, PTER, LIN7C, VBP1, MICU2, DLGAP5, CD58, CRYZ, TOMM7, RAB9A, FNBP4, BCAS2, G0S2, BAZ1A,
ALG5, MYO18A, ARHGAP29, DCPS, GTF2H1, GJA1, RWDD1, DDHD2, RABGGTB, CST4, POPDC3, SLC25A46, RNF170, PLS3, NOC3L, COX6C, ABI1, ERGIC2, UCHL3, DNAJA1, SEC11A, STEAP1, PLAAT3, RNF141, TMEM123,
COMMD8, NDUFS4, ZNRD2, IPO7, WBP4, SACS, SUCLG2, SUMO1, TCEAL9, AASDHPPT, AGR2, ODR4, LPXN, LSM5, NIT2, USP47, IFITM3, GEMIN2, CENPQ, ABCA3, KIF5B, KTN1, CLPX, MACROD1, DARS1,
COPB1, NDC80, MAP3K7CL, TALDO1, AGL, FKBP3, PIGP, NDUFAF4, BAG2, MRPL13, BIRC3, TIPIN, DIPK1A, TTK, UBXN8, NSA2, RPAP3, PSMC6, EIF3E, CUL5, RIOK2, COX17, DCTN6, NEDD8, SNHG32,
EIF4EBP1, MTIF2, ANKRD49

Down-regulated or lower (197):
SDC2, LDOC1, EIF4G1, INHBB, HP1BP3, SYNGR3, DAPK3, CDC6, SCYL2, QPCT, MAPK14, CAVIN2, FBXW11, EFHD1, KRT81, VARS1, GALNT10, INAVA, ADGRF5, SPRY1, ENPP1, ATP8B2, CEMIP, TFAP2C, FNDC3B,
NUSAP1, NUAK1, GTF2I, DCAF7, PLPP3, EIF4EBP2, SREBF1, CDH3, IPO8, OASL, FHL1, ADAM15, ALPP, TMPO, SCD, TENT5C, METTL16, NTM, NNT, IFIT2, THBS1, ITGB4, POGK, STARD7, VIPR1,
GLUL, DNMT1, PIP5K1A, GAS2L1, PCYOX1L, PLXNA1, PRUNE1, MBTPS1, KCTD20, GPRC5C, JUP, CFHR1, MIEF1, SHC1, HSPA1B, SPIN1, TRBC1, MAGEB2, H2AC19, ARF1, LGALS3BP, TIMP3, OLFML3, UBE2Q1, SNAI2,
EPAS1, ELMO1, CHFR, GAS6, TUBGCP5, NKX2-1, CCDC6, IFIT1, RAB35, TBC1D2, POLD1, GPD2, AP3D1, TMEM259, MAFK, RRM2, DTL, PLXND1, HSPB8, TMEM183A, NCOA4, PRPF6, CCN3, TRIOBP, BSG,
SLC2A10, USP10, ADAM8, H1-2, DHX9, RRN3P2, MCMBP, AP2B1, OSMR, PDE4B, TNFRSF21, NOLC1, KRT19, MCTP2, ICAM2, DNAJB1, CCL2, IL11, LIPA, YOD1, SETP4, SKP2, TRIB2, FOXG1, ITGB2,
F2RL1, NMNAT2, IARS1, ADAR, COL5A1, ZBTB38, FUCA1, GNA13, TGFB2, GNB1, CDH11, MISP, SCARA3, TLE1, TSC22D1, KCNS3, PLEC, UBE2M, CENPBD2P, DPYSL2, LPAR1, RCOR1, EEF2, CSGALNACT2, COPA,
EZR, ACOX2, POP1, NR1H2, IGFBP4, CRKL, DUSP6, UBAP2L, ATP10D, TIMP4, JAG1, TONSL, SPOCK1, TAGLN2, SLC38A1, ARNT2, S100A4, BRWD1, PSAT1, CALU, EPRS1, SHROOM2, IL7R, AQP3, PRR4,
COL13A1, DDIT4, HTR7, FKBP5, TNS3, WNT5A, CHST15, MXRA8, ATP6V1A, ID4, TGFBR3, GALNT2, ATP1B1, RHOB, NBPF20, LOC100510525, UPF1, BAG5, XPO7, MIS18BP1, ZMIZ1, EIF2S3
